MGS46 Human skel muscle DMD v ctl PMID 11121445
Homo sapiens, Enrichr library SysMyo Muscle Gene Sets

Study: PMID:11121445
Set type: genes differentially expressed in disease samples or models against controls
Resource: http://sys-myo.rhcloud.com/

Up-regulated or higher (339):
AC245008.1 CCL2 AP2M1 DNM1 DUSP10 DYNLL1AP3S1 APOE RHOA NCOA2 THBS4 STRAP RYBP TLE4 CCND2 TADA3 CBLB FAP UCHL1C9ORF16 KDELR1 ZMIZ1 RAB11A MYH8 SNX7 NBL1 STK24
PCDHGA11 OLFML2B ANXA4 TGFB3 TMSB10 PLAGL1 ANKRD1 CHRNA1 PRDX1 EHBP1 H2BC8 FLRT2 JRKL ADAM19 CLEC2B PCDHGC5 CALR CD99 DEAF1 RASA1 CAPZA1 ITGA6 TSPO MTSS1 FGL2
GPC3 ADIRF ZEB2 SMARCA4 TCF3 PLOD2 BRD8 LHFPL2 FANCC COMT PMP22 AEBP1 PICALM SAT1 ESYT1 STX3 CKS1B MLLT11 GNB1 SERINC3 CALM2 RRAS EZRPGD IGFBP4 CTDSPL
ENO1 FTL CALM3 C1QB COL16A1 B2M TUBA1B WASHC2C VAT1 S100A13 RPL31 DNAJB6 XRCC5 HSP90B1 HLA-A ANXA1 MAGOH CTSK FAM120A CCL18 NPTN CRIP1 IFI16 PFKP CD81
COL14A1 RAP1B ABLIM3 PPT1 CTSO ACTR3 CYP1B1 YWHAQ MRC1 PREPL ECM2 TPM4 RPS12 C1orf216 DNASE1L3 H2BC7 PPIA PCDHGC3 RPS17 DDX39A ZNF217 CLIC4 ELOVL5 EIF3D LSP1
LIPA CDK14 NPC2 MAGED2 VCAM1 IFFO1 PLAT ZYX GAS2L1 NPC1 SH3BGRL RACK1 SLC30A1 MYF5 RUNX1 ACTR2 SUMO2 ANP32B PRSS23 LAMA2 SLN HLA-DRB5 CD163 TPP1 DCP2
CNN3 PTMS GAS7 DENND2B MTHFD2 IRAK1BP1 E2F3 TRIP12 DDOST IQCK CSRP1 CD9 FAM13A PAPSS1 UGCG SMC1A SYNGR1 ANXA2 LOX GPC4 ARPC5 TRIM2 PTPRK AIF1 TRIM38
OSBPL8 CLSTN1 TAGLN2 CD14 H2BC4 DOK1 PSME2 DCLK1 RCBTB2 CD302 FSTL3 PLPP1 ADD3 CXCL12 S100A10 ABI1 PTPRA CHN2 RGS19 CILP LAPTM5 RAB8A BZW1 RPS6 PYGL
CFH RND2 BID DEGS1GPAA1 OLFML2A H2BC10 THBS2 RND3 MSN H2BC6 GNS APOC1 BMP2K LEPR CELF2 EIF6 RNF4 SELENOP LGMN LUM TFPI MATN2 CRLF3 VCAN SSR4
TNFAIP3 COL3A1 ZBTB20 PLS3 LRRC17 GOLGA3 ITGB2 ANXA5 GPNMB MYO1B SPTAN1 PTPRF CAPN2 PCDHGA8 HSPB3 WIPF2 LILRB1 GJA1 LMNA CALM1 TSPYL4 SPOCK2 SF3A2 KCTD12 S100A4
DIO3 SEPTIN4 TNFAIP2 RPN1 ZFP36L1 GNG12 GSK3B TMEM158 MXRA7 LAMP1 KCND1 IL10RA C1S CTSD GLI2 LY96 PLA2G2A APLP2 GNPDA1 CD44 IGF1 PABPC1 P4HA2 SMAD1 MYL12B
CD58 GADD45A PDLIM4 CTNND1 CFHR1 SSR2 COL6A3 ARF4 AL928654.7 ATP9A MYL5 FRZB OBSL1 COL1A2 HMGN1 DSTNP2 ALDH1A1 TP53 PDGFRL YWHAZ SAP18 CPVL RPL11 MYOF IL6ST
FAM114A1 FBLN5 TRIM44 AZIN1 RCN1 PFN1 STAT6 EPS8 SGMS1 PAM CFL1 SYNPO EPB41L3C14ORF132 GMDS TNFAIP8 LAMB1 ERP29 MXRA5 DHX8SMS NID1 FRMD4B CFD COPB1 GLT8D1 SRPX
LASP1 TGFB2 FAT1 PGAM1 ISLR INPP5D PTK2 DNAH9 TNNT2 VSTM4 MTSS2 CPD TM9SF2 HTRA1
